Set: BRD-A19500257_geldanamycin_U937_6.0_h_10.0_um
Species: Homo sapiens
Database: Harmonizome dataset LINCS L1000 CMAP Signatures of Differentially Expressed Genes for Small Molecules
Set type: small molecule perturbation
Association: gene-small molecule associations by differential expression of gene following small molecule perturbation
Measurement: gene expression by L1000 assay

Increased expression (76):
- 1060P11.3
- ABCC4 (ATP binding cassette subfamily C member 4 (PEL blood group))
- ADAM9 (ADAM metallopeptidase domain 9)
- ADM (adrenomedullin)
- ALDH2 (aldehyde dehydrogenase 2 family member)
- ANPEP (alanyl aminopeptidase, membrane)
- ANXA4 (annexin A4)
- ATP2C1 (ATPase secretory pathway Ca2+ transporting 1)
- AUTS2 (activator of transcription and developmental regulator AUTS2)
- BAG3 (BAG cochaperone 3)
- BCHE (butyrylcholinesterase)
- BNIP3L (BCL2 interacting protein 3 like)
- CBS (cystathionine beta-synthase)
- CHI3L1 (chitinase 3 like 1)
- CITED2 (Cbp/p300 interacting transactivator with ED-rich tail 2)
- CLDN3 (claudin 3)
- CLGN (calmegin)
- COL4A5 (collagen type IV alpha 5 chain)
- COL4A6 (collagen type IV alpha 6 chain)
- CRABP2 (cellular retinoic acid binding protein 2)
- CRISP3 (cysteine rich secretory protein 3)
- DDIT3 (DNA damage inducible transcript 3)
- DEPP1 (DEPP autophagy regulator 1)
- DHRS3 (dehydrogenase/reductase 3)
- DNAJB1 (DnaJ heat shock protein family (Hsp40) member B1)
- DYNLT1 (dynein light chain Tctex-type 1)
- EPAS1 (endothelial PAS domain protein 1)
- EXT1 (exostosin glycosyltransferase 1)
- FGFR2 (fibroblast growth factor receptor 2)
- FRY (FRY microtubule binding protein)
- FTH1 (ferritin heavy chain 1)
- GRB7 (growth factor receptor bound protein 7)
- H1-2 (H1.2 linker histone, cluster member)
- H2BC8 (H2B clustered histone 8)
- HBP1 (HMG-box transcription factor 1)
- HDLBP (high density lipoprotein binding protein)
- HMOX1 (heme oxygenase 1)
- HOXB2 (homeobox B2)
- HSPA1A (heat shock protein family A (Hsp70) member 1A)
- HSPA6 (heat shock protein family A (Hsp70) member 6)
- HSPH1 (heat shock protein family H (Hsp110) member 1)
- ITM2C (integral membrane protein 2C)
- LOC100505650
- MEIS2 (Meis homeobox 2)
- MEST (mesoderm specific transcript)
- MGAM (maltase-glucoamylase)
- MICAL2 (microtubule associated monooxygenase, calponin and LIM domain containing 2)
- MMUT (methylmalonyl-CoA mutase)
- MOSPD1 (motile sperm domain containing 1)
- ORM1 (orosomucoid 1)
- P3H2 (prolyl 3-hydroxylase 2)
- PCK1 (phosphoenolpyruvate carboxykinase 1)
- PDGFC (platelet derived growth factor C)
- PFN2 (profilin 2)
- PLXNB2 (plexin B2)
- PSMD10 (proteasome 26S subunit, non-ATPase 10)
- PXN (paxillin)
- RAB13 (RAB13, member RAS oncogene family)
- RGCC (regulator of cell cycle)
- RGS1 (regulator of G protein signaling 1)
- RGS2 (regulator of G protein signaling 2)
- RPS6KA2 (ribosomal protein S6 kinase A2)
- S100A8 (S100 calcium binding protein A8)
- SAMSN1 (SAM domain, SH3 domain and nuclear localization signals 1)
- SEL1L (SEL1L adaptor subunit of SYVN1 ubiquitin ligase)
- SERPINA1 (serpin family A member 1)
- SERPINH1 (serpin family H member 1)
- SHB (SH2 domain containing adaptor protein B)
- SLC3A1 (solute carrier family 3 member 1)
- SLC7A8 (solute carrier family 7 member 8)
- STAM (signal transducing adaptor molecule)
- TDO2 (tryptophan 2,3-dioxygenase)
- TGM2 (transglutaminase 2)
- TMSB15A (thymosin beta 15A)
- TNFSF10 (TNF superfamily member 10)
- ZNF395 (zinc finger protein 395)

Decreased expression (82):
CCL2, AMD1, G3BP1, NFIB, TSEN2, MEOX2, G0S2, PLAT, SLC25A32, CXCL5, TIMM13, IGF1, CCL19, EIF2S3, DUSP4, DUSP6, CCL21, SRPX, RPS11, UBE3C, C6orf62, MARCKSL1, GOLGA8A, CD36, DNAJC12,
SYNM, LYZ, CEACAM5, PPA1, FABP7, TGFBR2, GPRC5A, NOP16, RAD23B, LPL, MAT2A, SRSF1, C8orf33, TCN1, INSIG1, PIK3R1, FABP4, RCAN1, NRN1, PRDX2, RRS1, PTP4A2, PIP, UBE2E1, RNASET2,
UBE2G2, SACS, PRKCD, SRM, SFPQ, RXYLT1, EGR3, SERBP1, FBLN5, APOD, RPP40, TFF1, KLF4, MYC, EXOSC4, SLC43A3, CXCL14, PTGDS, CXCL12, ABHD2, PRPF4, IFRD2, GPD1L, TXNIP, PPIF,
CCNB1, HOMER1, PSME3, ENOPH1, MX2, NOLC1, PLAC8
